Organism: Homo sapiens
Source: KnockTF
Method: differential expression after knockdown or knockout of a transcription factor or cofactor; direction is not given

Most changed genes, in the source's order (500):
FTL, EEF1G, RPS2, AHCY, MORF4L2, TUBA1C, EEF1A1, AURKB, PGD, RPS9, GPX4, MRPS35, COL4A1, MRPS27, STIP1, LOC644936, RHOU, COPZ1, GMPS, COLGALT1, IGFBP6, TPI1, USP5, HMOX1, RNASEK,
GPX2, TRMT112, WFDC21P, TMED2, EMP3, SND1, KPNA2, PHB2, TRIM28, DUSP5, RPS3, TUBA1A, SURF4, GDF15, IGFBP3, SUPT5H, UTP4, RIC8A, CLPTM1, MRPL12, DYNC1H1, LSM4, PKM, SCARB1, GTF3C5,
DNAJB1, CXCL5, MYEOV, EIF4B, CLINT1, PPP1R14B, LOC347376, SRXN1, PRPF8, BCAP31, RUVBL2, ALPK2, CDC42BPB, EPAS1, CNN3, CTXN1, EIF5A, TESC, S100A16, KDELR1, NUP160, TXNRD1, TOMM22, TK1, GRAMD1A,
PTGES, KRTCAP2, FSCN1, LY6E, RAB13, BCAT2, FLNB, ACTN4, SNF8, UBB, DDX23, PRMT5, SLN, PRPF31, LTBR, SHISA5, CYBA, CLIC1, CYB561A3, MYDGF, NPLOC4, NDUFA1, ANXA5, BANF1, TMED9,
FLII, PRPS1, MCM5, LIG1, IPO9, CCDC97, MRPL23, HDGF, JAK1, KAT2A, IPO4, ACIN1, IER3, FSTL3, COL5A1, MRPL41, SIVA1, MRPS2, TKT, EIF3B, PGAM1, ARHGDIA, GLIPR2, TUFM, TECR,
TMUB1, TMEM132A, HOXC8, GNPTG, HECTD1, NAA38, PTMA, SLC2A3, APRT, NDUFB7, PCMTD1, GAPDH, CCDC86, PTGES3, RPL39L, FIS1, NDRG1, GATB, MBOAT7, TOP6BL, ISOC2, ENKD1, HSPA1B, TMBIM6, TUBB,
GABRA5, RPS11, SLC20A1, GTF2H2B, NAXE, TMEM147, TTYH3, EIF3G, CLPTM1L, PIGT, RBM23, HSP90AB1, SLC7A5, CCDC92, CPSF1, P3H2, UBR4, EEF1D, TNFRSF1A, TOB1, RGS2, TPX2, LYRM7, MSN, EPHA2,
KRT19, ACP1, REXO4, DCBLD1, FERMT2, RPL24, CFAP119, CLUH, SNRPA, INHBB, NDUFA11, HNRNPUL2, MT1F, AHSA1, EVL, PGRMC2, TIMM8B, CNIH1, APEH, RRP12, PRMT1, ABCA3, NCKAP1, TMEM44, GIP,
TAGLN2, EIF4H, GPR137, NABP2, GADD45B, SLC1A5, SNHG6, ITGA5, CDH2, MRPS5, ACTA2, ACTMAP, LAGE3, INPP4B, ID3, LOC648740, SACK1D, SNORA67, TRNP1, MAN1B1, RAI14, DHX32, BYSL, EGLN1, UBE2G1,
NDUFS7, RPS19BP1, GOT2, RP9, MED14, GPI, MRPL54, SNORA12, CCT3, GOLPH3, CAPNS1, SF3A3, COL7A1, CHCHD10, NINJ1, MAD2L2, PSMA6, DDX21, HSPA8, COMMD1, EIF3I, POLR2A, MAP3K11, HOXB7, HNRNPK,
TMEM138, CERS2, POLRMT, HNRNPAB, RHOB, RAB8B, JPT1, LONP1, CEACAM6, AATF, PABPN1, TMEM9, CAPN2, KAT8, CHD9, TUBB4B, DHCR7, SLC39A1, VPS36, ODC1, LTBP2, PRDX5, CTTN, LRFN3, NAT14,
SLC30A7, ALOX5AP, PCNX1, RPS5, EIF4A1, GPKOW, JAM3, HSD17B10, PGAM4, ERGIC3, KLHL36, KHSRP, CYP1B1, GLIPR1, MLF2, SLC52A2, TRAP1, NFE2L2, TNPO2, ZBTB20, MGST3, LARP7, CST3, YME1L1, HIF1A,
RNH1, XRCC5, G6PD, RRAS, AP2S1, PRSS23, POLR2L, DIAPH1, SERPINH1, YTHDF2, SDCBP, ACKR3, PRPS2, AXL, RPS14, LSM7, NICN1, SLC4A2, VAMP3, ZNF672, ADPGK, ZNF827, SIGMAR1, TUBA4A, NAMPT,
HMGCS1, TYMSOS, NUP214, EXOSC5, TMEM248, GPD1L, ASCC2, FASTKD4, LEPROT, PMPCA, PPP1R14A, RAB32, PPP2R2A, STC1, ANTKMT, TRPC4AP, CANT1, GFPT2, ZNF532, PHF5A, CD320, MRPL24, TMEM216, C19orf33, ANXA4,
MOB3A, PRNP, NANOS3, TAF2, NME1-NME2, SSNA1, NDUFV1, COX6B1, ZFP90, RNASET2, SCD, EBP, TIMCCP1, C5, SNHG5, CBX6, MLEC, RANBP1, TBL2, C1orf174, SKIDA1, KBTBD11, GRWD1, RPL12, GLMP,
PYCR2, ASB1, RPL28, MSTO1, FEM1A, EEF2, HDAC3, PTPN1, STARD7, CDCA8, COMMD10, GALNT18, AP1M1, GSK3B, KRT7, HARS1, CAMLG, ATP1A1, ITGB1, VKORC1L1, NPEPL1, TSPAN3, ATP2A2, SLC35A4, STAT2,
PGLS, EPB41L4A-AS1, NNMT, C11orf48, RPL14, UBC, MEX3B, ITPK1, BRI3, MIR503HG, BMP6, PLEKHA8P1, DYNLT3, SERPINE1, TTC31, CYRIB, CAD, MFGE8, FAM219B, AUTS2, PPRC1, KLF5, LRFN4, MTMR4, CLASP1,
APEX2, COX19, POLR3GL, SLC2A1, GTF2F1, LOC728643, PSMD2, XAGE1B, ZNF512, ZNF410, PCED1B, MBD3, NMD3, E4F1, TUFT1, CDT1, PAFAH1B1, RPS23, ZDHHC1, TRAPPC1, IDH3A, POLR3F, VARS2, ACAA1, LHFPL2,
RCL1, RHOC, WDR77, USP34, XAGE1A, LPP, ENO1, CADM1, TUG1, CCDC93, SPACA6, MPRIP, HOXA5, EXOSC8, MCM3, SLC3A2, HSPA2, UBA2, TLCD5, USB1, POLR1G, RNY4, XBP1, C9orf78, SEC22A,
ATAD2, PSMC3, TOMM20, HNRNPM, ATOX1, EEIG2, DNAJC17, C5orf15, TFB1M, SNHG15, TM4SF1, RFTN1, PDXP, SPOCK1, PFKFB4, H3-3B, HOXC13, RHOT2, PRR14, CCDC28A, TMEM123, PSMB5, LOC439949, ADISSP, CGB1

Perturbed factor: TET1 (DataSet_03_318)
